CYR61 doxcicline mediated induction human GSE29384 sample 1771
Homo sapiens, Enrichr library Gene Perturbations from GEO

Study: GSE29384
Set type: genes differentially expressed after knockdown, knockout, mutation or overexpression of the named gene
Resource: http://www.ncbi.nlm.nih.gov/geo/

Up-regulated or higher (448):
TRIM26, DDX60L, INTS12, CCNB1IP1, NSAP11, DHX58, WHRN, PARP9, TREX1, SYT4, PATL2, LINC00944, SERPINB2, WASH3P, GPR87, BLTP3A, OAS2, SCO2, VEGFA, LINC00973, ZNF767P, CPA4, ARHGEF2, WASH2P, ZFAND2A,
GPT2, ZNF383, DEPDC7, SH2D5, ZNF132, LOC100505971, AIM2, MOV10, SLC12A7, ZCCHC2, TUFT1, INHBE, PLAAT4, ZNF441, FAM27C, SH3RF2, CHRM1, WARS1, IL15, CH25H, APOL3, FBXO6, IL6, TRAF2, LOC285628,
NT5C3A, IFI6, PCK2, VEGFC, LOC389765, IFNL1, CYP2J2, LOC100505880, PTX3, TSLP, ISG15, ZC3HAV1, TRIM38, TKTL1, ATF3, SLC44A3, RBCK1, IRF1, LHX4-AS1, IFI27, TRAF1, CD274, ADAR, PPP1R15A, TAP1,
USP18, SCAMP1-AS1, SESN2, TIMM44, LRP5L, CREBRF, RSAD2, PARP14, SLC6A9, GEM, RTP4, DAGLB, RIN1, TRIM22, MYD88, MYL5, CLASRP, MID1IP1, H4C8, GBP3, RELB, ABCA12, TDRD7, TNFAIP3, TRIM6-TRIM34,
FHL3, ALDH1L2, APOBEC3G, MICA, TRIM5, PARP6, STAT1, KMO, ZNF582-DT, MX1, ANGPTL1, TRIM25, IFI44, OASL, CPED1, INSC, BMP2, ZFP69B, SLC15A3, SLC22A1, CMPK2, ZNF256, TYW5, NFIL3, THUMPD2,
IFRD1, CXCL1, PNPT1, PRKAB1, CLTRN, SH3BGR, IFI16, LINC01588, LRSAM1, PSMB8, LOC729162, EMC9, BEX2, ARIH2OS, ARRDC4, KCNT2, SNHG17, ASCC2, AOX1, FCMR, PSME2, LOC100507185, SAT1, LOC285074, ZNF419,
CSRNP1, GIMAP2, SPOCD1, HERPUD1, CARS1, JUNB, PSMB9, OR52K3P, LOC100288781, AJUBA, OAS3, GCA, ADPRS, ZNF697, PLEKHF1, TIPARP, KLF5, LOC100289026, TMEM198, KLHDC7B, OGFR, PTPRH, PPP4R4, XRN1, KLF10,
SARNP, UBE2L6, SHISA5, IRF7, IL1A, SLCO4A1-AS1, SLC22A15, CCN1, SLFN5, GALR2, LOC100507025, BIRC3, CYP1A1, PRKD2, TAF1D, CTH, LAP3, SOCS2-AS1, WASHC4, CIART, TLR3, LURAP1L, HES4, PRKCA, NFKBIA,
KDM7A, SOX30, NR1D1, LOC100133130, DUS4L, IFIT2, CMTR1, EPSTI1, GTPBP2, FGG, H2AC6, ALOXE3, RIGI, IFITM2, PTBP2, EPB41L4A-AS1, BTC, ZSCAN16, IFNB1, PINLYP, IL20RB, NFKBIE, CCDC174, CARINH, SOCS2,
ISL2, TRIM56, SAMD9L, GADD45A, PML, GBP1, LINC00472, CXCL10, SNHG15, VGF, GARS1, SNAPC1, PATL1, RELL2, GATA3, PSMB8-AS1, TRIM14, CAMTA2, IFI44L, EFL1, LOC100506557, SLC16A9, SAMD9, AEN, CFAP69,
PLSCR1, OPTN, LRRN3, ZMYM5, BLZF1, CBS, GADD45B, SLC25A28, GGTLC3, TMEM140, SLC3A2, BHLHE40, PIBF1, ZBTB48, WDSUB1, SPATA45, HMOX1, IFITM1, ODAD4, AARS1, ZNF844, SAMHD1, GRINA, CXCL11, LGALS9,
PILRB, MXD1, TRIML2, TBC1D3H, UAP1L1, DNAJC25, ICAM1, OAS1, MATN1-AS1, APOL1, MAFF, SP140L, RSRC2, BEST1, BST2, PER1, SMG1P5, GMPR, H1-2, LINC01186, DTX3L, CCL5, CHKB-CPT1B, TMEM158, THEMIS2,
DDX60, SNHG8, IFITM3, ETV7, LINC00623, UBA7, SP100, TNFSF10, DNAJB9, CYP4F3, CDC42EP1, ZNFX1, MAP3K14, RAB39B, IRF9, ISG20, SEPTIN7P2, NUAK2, IFIT1, ATAD2B, PPM1K, SPHK1, STC2, ZNF502, TSGA10,
ZNF571, LOC643201, ASNS, HELZ2, SPAG1, MAK, IER2, SCG2, XAF1, KRT17, SHFL, TXNIP, IL32, GDAP1, RASGRP3, NEXN, IGDCC4, CHAC1, GBP1P1, SERPINE1, PTPRR, GPR176, PTGS2, NEURL3, POLR3C,
LOC100288320, WASH7P, BATF2, DDIT3, H2AC18, NIM1K, LBH, PMAIP1, LRRC37A, ARC, HERC5, NMRAL2P, ZRSR2, SYT1, MX2, BHLHE41, H3C10, THAP9-AS1, UBD, COL5A3, STARD7-AS1, CHGB, RAB9A, GGTLC1, PPDPFL,
ZNF485, DHRS2, ADPRM, NMI, TRIB3, CXCL8, ZFAS1, LRCH2, CXCL3, N4BP1, LOC729839, CCL2, SP110, NOCT, MITD1, CENATAC, IFIH1, CEBPG, HCG4, SNHG12, NLRC5, SDSL, LOC100288911, ZCCHC18, TRANK1,
MLKL, WHAMM, HERC6, JAM2, UVRAG, PVT1, C6orf58, STAT2, CHKB, ZNF468, MVB12A, TRIM21, HDX, SLC2A6, TRIT1, IFIT3, TNFRSF11B, THSD1P1, MTCL3, PARP12, CCT6A3P, LOC100506831, NFKB2, DDIT4, RBM43,
DEPP1, H4C15, CRHBP, PARP10, PHF11, KLF4, BAGE4, IKBKE, SECTM1, IFIT5, EIF2AK2, PLCB4, HOXB9, TRIM69, VLDLR-AS1, IFI35, PLD6, YJU2B, APOL6, AKR1B10, HLA-F, ZC3H8, TNFRSF9

Down-regulated or lower (152):
ACO1, AFAP1L2, AGPAT5, ALG10B, ALG6, ANO3, ARB2A, ARHGAP15, ARHGEF9, ARL15, AZGP1, B3GALT2, B4GALT6, BRI3BP, CD302, CDK19, CERK, CERT1, CHN1, CHST6, CMTM5, CRISP2, DLX5, ECT2, EDNRB,
EEIG2, EGR3, EMP2, EXTL1, FAABTP, FABP7, FGF12, FGF13, FGF13-AS1, FKBP1B, FLJ36848, FLT1, FREM2, FXYD3, GAS7, GASK1B, GET1, GPAM, GPM6B, GPR155, GSTA4, GXYLT1, H19, HMMR-AS1, IGFBP5,
IL13RA2, IL7R, IMPA2, ITGA6, KAT2B, KBTBD7, KCNJ10, KIAA0232, KIF14, KLHL13, LCTL, LINC00052, LINC00622, LINC01516, LINC01521, LINC01963, LMBR1, LMNB1, LOC100093631, LOC100288939, LOC100505501, LOC100506100, LOC100506948, LOC100507773, LOC286052,
LOC645722, LOH12CR2, LONRF2, LPP-AS2, LRRK2, LRRTM4, MAP3K5, MEGF9, MIR9-2HG, MLLT11, MPZ, MT-CO1, MT-ND6, NANOS1, NLGN1, NRXN3, NXPE3, OLIG1, OSR1, OVOS2P, PCDH18, PCDH7, PCDHB14, PCDHB16, PCDHB5,
PCDHB7, PCOLCE2, PCYOX1, PCYOX1L, PGCKA1, PHEX, PLEKHS1, PLP1, PMP2, PRPS2, PTPRZ1, RNF125, RNF150, ROPN1B, S100A1, SESN3, SHROOM2, SLAIN1, SLC26A2, SLC46A3, SLC4A8, SOX2, SOX2-OT, SOX8, SPC25,
SPHAR, SPP1, SSX1, SSX2, SSX2B, SSX3, SSX4, STEEP1, SULF2, SUMF1, SYCE2, TBXAS1, TCN1, TGFA, TMEM107, TMEM119, TMEM168, TMEM170B, TMT1B, TRIB2, TRIM48, TSPAN15, TTPA, UGT8, ZCCHC24,
ZMAT3, ZNF850
